Set: BAHD1 KD human GSE16097 sample 2975
Species: Homo sapiens
Database: Enrichr library Gene Perturbations from GEO
Study: GSE16097
Set type: genes differentially expressed after knockdown, knockout, mutation or overexpression of the named gene
Resource: http://www.ncbi.nlm.nih.gov/geo/

Up-regulated or higher (347):
ABCB10 ABHD3 ABRACL ACADM ACTL6A AIRIM ALG8 AMZ2 ANAPC13 ANXA5 ARRDC4 ASNS ASNSD1 ASS1 ATF1 ATIC ATP5F1C ATP5MC1 ATP5MG ATP5PF ATP6V1F BASP1 BCAT1 BEX2 BEX4
BIRC2 BOD1 BORCS7 BRK1 BTBD3 BTG1 C12orf75 C15orf61 C1D C1QBP CA2 CALCB CALM2 CBX3 CBX4 CCNG1 CCNH CCT8 CD81 CDC123 CDIPT CDK2AP1 CFL1 CHCHD10 CITED1
CLIC4 CLNS1A CMC1 CNBP CNIH1 CNIH4 COMMD8 COPS5 COX4I1 COX5A COX7A2 COXFA4 CPSF3 CREG1 CRNDE CRY1 CSE1L CTH CTSH DAP3 DBI DCTPP1 DDB1 DDX21 DEK
DLD DNMT1 DPM1 DROSHA DSP DYNLL1 DYNLT1 EBPL EEF1B2 EEF2 EIF1AX EIF1B EIF2A EIF3E EIF3F EIF3M EIF4A3 EIF4EBP1 ELOC ENOPH1 ESD ETFA EXOSC8 FAM216A FAU
FBL FHL1 FTH1P5 FUBP3 GAL GAR1 GCSHP5 GGH GLA GLO1 GLUL GLYR1 GMNN GNB1 GNG10 GOT2 GPX4 GSTP1 GTF3A H1-2 H2AC19 H2AZ1 H2BC12 H3P6 HEY1
HIF1A HLA-A HMGB1 HMGB2 HMGN3 HMGN4 HMMR HNRNPA1L2 HNRNPA2B1 HNRNPH1 HOXC6 HPRT1 HSP90AA1 HSPD1 HSPE1 IFRD1 IFT25 IFTAP ILF3 INTS13 ISOC1 ITPA JTB KARS1 KCTD12
KCTD3 KIF11 KYAT3 LAMTOR1 LAP3 LAPTM4B LBR LDHA LDHB LIN7C LOC100507455 LOC728825 LSM14A LSM5 LSM7 LTA4H LYPLA1 MAD2L1 MAGOH MAP3K21 MDH2 METTL5 MICOS10 MICU2 MIF
MMADHC MRFAP1 MRPL20 MRPL32 MRPL33 MRPS24 MRPS35 MT-CO1 MT-CO2 MT-CO3 MT-ND4 MTERF3 MTPN NACA4P NAP1L1 NARS2 NCAPD3 NDC1 NDUFA5 NDUFA9 NDUFAF2 NDUFAF4 NDUFB6 NDUFB8 NDUFS5
NDUFS6 NID1 NIPSNAP2 NIPSNAP3A NME1 NME1-NME2 NME4 NOP56 NPM3 NPTN NUCLEOLIN NUDT15 NUP35 NUP37 OAT ODC1 PABPC3 PARK7 PARP1 PDLIM1 PGM1 PGRMC1 PHGDH PIGF PITPNA-AS1
PLS3 PM20D2 PMAIP1 POLE3 PPA1 PPP1CC PPP1R15B PRC1 PRDX4 PRDX5 PRMT3 PROCR PSAT1 PSMA4 PSMA6 PSMG1 PSPH PTP4A1 PTS PUS7 RBBP7 RBX1 RCN1 RPF2 RPIA
RPL11 RPL22 RPL26 RPL26L1 RPL36 RPL37 RPL39 RPL5 RPL7 RPL7A RPLP0P6 RPS13 RPS14P3 RPS21 RPS25 RPS26 RPS28 RUVBL2 SAT1 SCAMP1 SCOC SDCBP SEC24B SEC31B SEC63
SELENOF SELENOP SET SF3B4 SHLD2 SIGMAR1 SLC1A5 SLC25A5 SLC25A6 SLC7A5 SMDT1 SMIM30 SNRNP27 SNRPB2 SNRPE SNRPF SNRPG SOD1 SPCS1 SPCS2P4 SRP9 SSB SSR4 STAG2 STK26
STRAP SUCLG1 TALDO1 TATDN1 TBCA TBCE TCEAL4 THAP9-AS1 TMA7 TMEM123 TMEM14C TMEM263 TMEM69 TMEM9 TMSB15A TOP2B TPT1 TRIAP1 TRMT10C TRMT5 TSPO TTF2 TUBA1A TUBB2B TXN
UBA2 UBB UBE2E1 UBE2E2 UBE2E3 UNG UQCR10 UQCR11 USP1 VDAC3 WASF1 WDR3 WDR82 XIST XPOT YARS2 YTHDF2 YWHAG YWHAQ ZCCHC12 ZFAND6 ZNG1F

Down-regulated or lower (253):
COX6B1, UBE2S, HOXA5, HNRNPA1, RPL24, SNRPD3, RPS8, ARL6IP1, PSAP, DMKN, SNX7, PPP3CA, RHOA, CD63, VAMP3, HOXA9, GABARAPL2, EIF3CL, COPS3, ITGB3BP, MORF4L1, CANX, RCC2, VIM, RPL35A,
ACO2, APLP2, PPIL1, RPL36A, RPL4, NRAS, VPS28, ARF1, RPL3, ATP1B3, ARL2, UHRF1, RPL15, TRMT112, RPL18, LTAP1, ADD3, PTTG1, MYL6, EPB41L4A-AS1, ADSL, MTCH1, RAB5A, CTNNAL1, BEX3,
HAT1, HSP90AB1, DRG1, UBE4A, EIF3L, CKS2, IDI1, RARS1, TUBA1C, KLHL12, NUSAP1, RPA1, PCNP, JOSD1, RPL23, RPL19, SLIT2, PSMC3, PGAM1, RPL6, UCHL3, TUBB, BABAM1, CSNK2B, HIRA,
PPP4C, GPI, RPL29, EIF4H, RPL18AP3, UBC, RPL13A, WDR83OS, ZFAS1, SHCBP1, LSM4, RPL36AL, LAPTM4A, RPS2, FOXC1, GBE1, EEF1A1, RPSA, CHMP2A, TMED10, FTH1, OAZ1, RPL31, ARPC1A, TBCB,
DTL, TSC22D3, TPX2, ARCN1, FEN1, SLC39A6, RPL35, ROMO1, RPL9, RPL32, CERS2, GAS5, MT-ND2, PSMB1, SLC38A2, NT5C3A, SEC61A1, RPS15, PSMA1, UBE2T, TOMM20, PYGL, RPN2, RACK1, CKB,
ECHS1, UBE2M, HSPA8, RPS6, MRPS21, SND1, SAR1A, HMGN1, RPS3, SEC13, H3-3B, SRP68, ZNF410, CCNB1IP1, JUN, RPA3, KLF10, TMED2, GANAB, STARD3NL, PTGES3, HSP90B1, BTF3, RPL17, CDC6,
EIF5, RPL8, PTMA, SF3A3, PPIB, RNASEK, PET100, TOMM22, YBX1, EPRS1, SF3B6, STIP1, C1orf198, PRMT6, PSMB3, MRPL21, HSPA5, HADHA, SNHG6, PRKAB2, CCT4, TMSB10, SUMO2, CALR, KHDC4,
NDUFAF3, PDRG1, ATRAID, CCT3, RPL13AP6, P4HB, SSR1, COX6A1, ACTG1, HOXA10, POLR2E, RNASEH2A, TMEM256, EIF3G, C19orf48P, ID3, SNRPD2, CEP57, MZT1, CDC37, RPS3A, PPCS, STUB1, HACD3, ATP6V1E1,
MELK, SRSF2, BCAS2, TXNIP, SNHG32, NONO, SELENOS, RPL10A, SF3B1, UXT, CDC45, BRD2, UQCRC1, ZWINT, IGHG2, FAM21D, CYSTM1, PARP2, AP2M1, PRPS1, POLR2I, JPT2, RTN3, ANAPC11, DDOST,
DARS2, SNHG29, RPL34, EIF3D, EEF1G, TPI1, SUPT16H, GAPDH, TUBA1B, HSPA13, ACADVL, RPL21, AARS1, NPM1, PDZD11, AP3S1, PKM, QARS, TYMS, CHCHD2, MRPL18, EIF4A1, YME1L1, RPL12, ILF2,
NDUFA13, SNHG16, C12orf57
